CEBPA
Homo sapiens, Harmonizome dataset CM4AI KOLF21J CRISPRi Gene Perturbation Atlas

CCAAT/enhancer binding protein (C/EBP), alpha. This intronless gene encodes a transcription factor that contains a basic leucine zipper (bZIP) domain and recognizes the CCAAT motif in the promoters of target genes. The encoded protein functions in homodimers and also heterodimers with CCAAT/enhancer-binding proteins beta and gamma. Activity of this protein can modulate the expression of genes involved in cell cycle regulation as well as in body weight homeostasis. Mutation of this gene is associated with acute myeloid leukemia. The use of alternative in-frame non-AUG (GUG) and AUG start codons results in protein isoforms with different lengths. Differential translation initiation is mediated by an out-of-frame, upstream open reading frame which is located between the GUG and the first AUG start codons. [provided by RefSeq, Dec 2013] (NCBI Entrez Gene Database, 1050)

Set type: gene perturbation
Association: gene-gene perturbation associations by differential expression of gene A following perturbation of gene B
Measurement: gene expression by RNA-seq

Increased expression (340):
CYP3A7 ADAM21 KCTD4 ATP13A5 TEX12 ISM2 PROX1 CSGALNACT1 SHD SLC2A5 SLC2A2 RGPD8 LYZL4 BMI1 TBX5 ARSA GABRA2 RERGL PCDH19 PLA1A IFIH1 PXDC1 SPATA2L MANEAL SELENBP1
NRG2 RSPH6A PROM2 STAB2 H3-7 PKLR EVI2B H4C1 INSL3 WDR87 RBM20 H3C14 SLA SIGLEC5 ASB17 LILRB3 HSD3B2 DMRTC1B EGFL6 NFAM1 MTTP CDKN2B PROB1 TMEM100 DUSP10
GJB3 UPB1 ZNF461 PCDHB1 AADACL3 PGAM2 UCP1 TMEM176B PPBP GDNF LRRC37A CORO6 SULT6B1 ASGR2 ATP1A4 ETV7 CHRNB3 SLC22A6 IL18R1 SPAG8 LHX1 TPRX1 PRSS22 GPR78 GRIN2C
PNOC TNIP3 TRIM74 BIRC3 B3GALT4 PTGER4 TDRD6 PHYHIPL NLRP10 UBA7 TTPA F2 MAGED4 SOWAHB CYP4B1 LOC114841035 C20orf202 CYP2C8 C1QTNF9B TMPRSS6 SMPX NBPF14 RASD2 P2RX7 SPATA22
OR9H1 IMPG1 GATA1 DYNAP IL1R1 TAF9B MLN HTRA4 THSD8 FAM240C NPIPA6 SMIM43 CFAP299 GARIN6 DEFB131B ERFE SPACDR DEPP1 TOMT PHF24 CES4A GBP4 ADPRH CDSN CD300LG
CPED1 PLCXD3 SPDYE6 SYCP1 P2RY2 HNF4A FER1L6 GJA4 UPK3A CD96 PDE6A NAPSA ZNF492 CAPN11 PCDHA3 PCDHA1 NPFF PIWIL1 FAM186A SEMA3G SLC9A2 SH3TC1 LDHAL6A ANXA10 ARHGAP9
FCGR2A CCDC13 OAS3 NKX2-4 PCDHA5 CD1D HOXB3 LAMP5 PRRX1 SUN3 SLC24A5 AGR3 CELA2B GSTA1 HSPB2 ZNF471 GABRD PHOSPHO1 EBF3 ABCA10 ADIRF NUTM2G CTSS CBFA2T3 NR5A1
SMIM23 POTEE ROM1 SLITRK3 DAND5 CARNS1 AOC3 SP100 ITGBL1 GDPD3 NOX1 MS4A7 C2orf66 PRM1 AKNAD1 CD53 GABRR1 MUC19 FAM209B RSPH10B PCDHGA7 CXCR6 KCNS1 GRK7 FNDC9
CFB RIPPLY2 DNAJB13 SYPL2 OR56A4 LRTM2 HLA-DOB RAD51AP2 DCDC2B HCRT P2RY11 BCAS1 CLCNKB CCNA1 MS4A12 MYF6 KIF12 ZNF835 GALNT5 MEIS1 KLHDC1 HLA-G LANCL3 LMX1A GPRASP1
C10orf105 TMEM200B GRM6 OR5A1 HIGD1B RASGRF1 IGFN1 PDE11A KRTAP13-4 R3HDML CD36 IRX3 PIK3R6 CTRB1 LYPD5 PLCD4 CD8A SLC38A3 SLFN12L TMEM45B OR4D1 SYTL5 CA5A CCNI2 TGM3
NTNG2 DNAH1 MYADML2 SPDYE2B LANCL2 OGT PAQR9 SUSD5 SMARCA1 SURF6 C1D SH3PXD2B TBL2 CADPS ZCCHC4 PCSK5 SOAT1 PAFAH1B1 ABHD18 APC STAG1 UBOX5 CBLL1 CDIP1 ATP10D
PEX5L CFAP45 XKRX USP2 TOR1B MIF4GD ZNF696 THRA ZC3H12A IL6R TMEM253 SOX21 TCEANC ASRGL1 HECTD3 NODAL MMP2 ZBED8L HACL1 UBR3 ADI1 PRKAR2A LURAP1 ITPR2 EXOC6B
RIPK2 ZNF565 ZNF83 IL10RB ELAC1 RRM1 STARD4 PSMC3IP PSMA5 PPP2R2B CCDC186 RING1 KCNIP1 ACYP1 DBF4B ORC4 MANBA RAB2B PPM1D SNX33 KLHL25 ATCAY SSRP1 DPYSL2 CCNK
NUDT15 DYRK3 UNC5D MLF1 KNL1 UBE2W PIGS GRM3 COL27A1 SEPTIN1 RNF187 ITGA2B IKBKE NADSYN1 ABCD1

Decreased expression (114):
DPPA5, SPICP3, EXD1, NDRG2, KCND1, CNTNAP1, MPZL3, ZNF879, IL23A, CCDC83, ICAM4, C17orf78, LAG3, KCNJ10, DRICH1, MMP21, IQCN, DNAI7, SMTNL1, OAF, TLR5, SLC46A1, EPHX4, FMN2, INSYN1,
CCL28, SPIRE2, PHYHIP, ZNF417, GOLGA6C, SYNGR4, LMOD2, PCDHGB6, CER1, ZDHHC11B, CCHCR1, CRYZL1, CARMIL2, SLC8A2, TMEM91, SIK2, EPOR, PDCD2L, ATP8B3, BSN, FAM151B, PTK2B, STEAP2, KALRN, PCBP4,
PRR14, FBRS, DDX42, CDC16, ZFP14, MRM1, TMEM17, NMRAL1, MKRN2, TPM1, BZW1, AFG1L, MPDU1, BIN1, SYNGR3, PRNP, KCTD6, ZNF527, LIX1L, SPATA18, REEP6, FPGS, YIPF6, GALR1, ZFTA,
MTNR1A, EDF1, NPAS3, NDUFA2, C22orf39, XRCC3, IKZF2, AXIN2, KCNQ4, BEND5, SPTB, TMPRSS9, TCP11L1, BTG1, SDC2, RPS27L, SMARCD3, SYS1, PDGFRL, PNMT, WDFY1, STK11IP, BBS10, ZNF304, NR3C1,
GPATCH4, MAN1C1, CCDC120, SPATC1L, PSD, GP6, LMBRD1, ZMYND19, UBE2N, PTCD3, CSNK2A1, LRFN5, ZNF667, RIMOC1
